Silenced gene: C1orf21
Species: Homo sapiens
Database: CM4AI KOLF21J CRISPRi Gene Perturbation Atlas, Harmonizome

Up-regulated genes (235):
GPR150, PPP1R16B, CRYBA1, PLD3, IGF2, MSX2, CAPN13, ABCA4, DNAJC8, TMEM132D, VWA3B, PTPRH, TATDN3, ADAMTS17, RBFOX1, CLIP3, PTPRC, LOC124902436, TAS2R5, ZNF664-RFLNA, KCNK16, LST1, NSL1, PRSS22, H3C4,
PITX2, MIP, KCNK15, LCE1C, LEMD1, MAGEH1, CD177, CFAP144, PMP2, ZNF726, ARMCX5, PDE7A, CHIT1, AQP1, CCDC126, OOSP1, FANCG, CD79A, LIPN, C9orf50, USP2, VN1R1, SPMIP10, TMPRSS4, DLK2,
UTS2B, SP6, UNC93A, UBE2D1, CBLIF, OAS2, CXCR5, GIMAP5, CEPT1, CLCNKA, C6orf58, PLA2G4F, SDR9C7, MRPL51, CXCL1, SPRR2E, SLC28A2, ADAM20, IL1R1, GLYATL1B, SLC2A2, POU4F1, CSNK2A2IP, OR56A4, CIST1,
KCNK4, LYL1, NTN5, LRRC8E, ZNF98, SMIM22, ONECUT3, ACTR10, RHCG, IGFL3, ZNF862, P4HA3, DST, RNF183, TEKT5, ASIC3, CSF3R, PLET1, SSX5, TREML1, TSPAN8, CFAP47, PECAM1, IL33, MON2,
PSAT1, SVIP, SLC22A11, CYP1A1, TGM4, GYG1, TMEM121, GNPAT, TRIM59, GSC2, CPHXL2, MEPE, GATA4, ISLR2, FOXA1, CENPI, SLC28A3, TIA1, SLC32A1, BTRC, TDRD9, PRODH2, SRGN, F2RL3, MUC13,
GATA6, PPP2R5E, CDADC1, OR5H6, CTXND1, C18orf63, RGS9BP, TMC2, CPSF4, ADISSP, SEC14L2, PRH2, BTBD9, GSC, RAX2, MEFV, EMCN, TEX36, LHX2, KCND3, SIDT2, RGPD4, SPAG6, TBX18, PNLIP,
FERMT3, GNG2, ALOXE3, PAX8, HLA-DRB1, MINDY4, MUC1, RND3, SPMIP9, TM4SF18, HES4, COX4I2, EMC9, GCM1, SLC37A2, PABPN1L, GCOM1, TMPRSS11A, OSTN, C17orf114, GPBAR1, ATMIN, FOXO6, RGCC, EID2,
DDC, RBM24, DNAJB13, ATN1, KLK15, TMEM31, PHOX2A, CT55, ITGBL1, SGSH, GCA, OSGIN1, APOL4, ZNF541, PRSS55, AKAP6, GATA1, CIMAP1D, NCAPG2, PTGS2, SAA4, AGR2, MTSS2, BANF2, PATE2,
CDKAL1, SIX6, SLC7A13, PSTPIP1, EPHB3, HELZ, CATSPER3, NPIPA9, GPR61, DRGX, TRIM73, DUOX2, DHX9, UTS2, C22orf31, ANXA10, SLC7A3, SPMIP2, ST6GALNAC2, CDK20, TOPAZ1, TSPAN32, ARHGAP36, ANKRD66, PRAF2,
GPR4, RRM2, DMRT3, DAO, ABCD1, CHERP, ZBTB8B, POP1, LAMB4, MLX
